Set: IL2 OE human GSE1823 sample 1186
Species: Homo sapiens
Database: Enrichr library Gene Perturbations from GEO
Study: GSE1823
Set type: genes differentially expressed after knockdown, knockout, mutation or overexpression of the named gene
Resource: http://www.ncbi.nlm.nih.gov/geo/

Up-regulated or higher (373):
AASDHPPT ACADM ACTA2 ACTG1 ADH5 AGPAT1 AGRN AHDC1 AKR1B1 AKR1C1 ALDH2 ALDOC ALG8 AMPD2 ANP32A AP1B1 AP2M1 AP3S1 APEX1 APLP2 APOBEC3C APRT ARF3 ARF5 ARHGDIB
ARL2 ARVCF ATP1B1 ATP1B3 ATP6V0C ATP6V0E2 B2M BANF1 BASP1 BCAT2 BEX4 BGN BSG C1QBP CALR CAPG CAPZA1 CAV1 CBX1 CCT2 CD99 CDK14 CDK2AP2 CFL1 CIRBP
CITED2 CLEC11A CLIC1 CLNS1A CNN3 COL4A2 COMMD4 COPS6 COX8A CRAT CRIP2 CRMP1 CSK CSRP1 CSTB CTDSP2 CXCR3 CYB5R3 CYBA DDX10 DDX21 DDX39B DDX5 DEK DENND2B
DGKD DHCR7 DHX30 DKC1 DLX2 DLX5 DPAGT1 DPF2 DPYSL2 DSTN DUSP6 DYNC1I2 DYNLL1 EEF1A1 EEF1G EI24 EID1 EIF4A2 EIF4G2 EMP3 ENO2 EPHA2 ERCC1 ERH FADS2
FAM89B FAU FCGRT FEN1 FKBP2 FN1 FOXG1 FSCN1 FTH1 FTH1P20 FTL G3BP2 GABARAP GANAB GAP43 GDI1 GIPC1 GNAS GNG12 GNG5 GPX1 GPX4 GRM4 GRP GSTM1
GSTP1 GTF2IP1 H2AX H2AZ1 HDGF HES1 HGS HIPK1 HMBS HMGA1 HMGA2 HMGB2 HMGN1 HMGN3 HNRNPA1 HNRNPA1P50 HNRNPA2B1 HNRNPC HNRNPCL1 HNRNPK HYOU1 ID2B IDI1 IER2 IFNGR2
IGF2BP3 IGSF9B IL1RAP ILF3 INPPL1 ITM2A JAG2 JAK1 KDELR1 KDELR2 KDM5C KDM6B KHDRBS1 KIF14 KLHL9 KRT17 KRT18 KRT8 LAMP1 LAMTOR5 LDHA LDHB LOC100131317 LPAR2 LPCAT1
LYPLA2 MACIR MAN2A1 MARCKSL1 MCM2 MDH1 MFAP2 MGST3 MICB MLLT11 MMP1 MPRIP MRPL49 MSC MSN MYDGF MYL12A MYL6 NAP1L4 NBPF9 NCSTN NDUFC1 NELL2 NKX2-2 NME4
NONO NPTN NREP NRGN NTNG1 NTSR1 ODC1 OTUB1 P4HB PAM PCBP2 PEG3 PFN2 PGAP1 PGD PGK1 PGM1 PHGDH PHLDA2 PI4KAP2 PITPNM1 PKIG PKM PLD3 PLK1
POLR2A POLR2F POLR2G POLR2L POU4F1 PPIB PPM1F PPP1CA PPP2CB PRDX2 PRMT1 PSMB5 PSMD2 PTBP1 PTMA PTS PXDN RAB1A RAC1 RAN RBM4 RDX RHOC RHOD RNPS1
RPL13 RPL19 RPL23AP74 RPL27A RPL35 RPL37A RPL5 RPL6P10 RPL7 RPL9 RPLP0 RPLP1 RPLP2 RPN2 RPS15A RPS19 RPS20 RPS25 RPS27A RPS3 RPS3A RPS5 RPS7 RTEL1 RTN4
RUVBL2 SALL2 SAP18 SARS1 SART3 SCRN1 SDHD SELENBP1 SEM1 SEPTIN2 SEPTIN9 SERBP1 SERP1 SERPINE2 SERPINH1 SF3B2 SGSM2 SHC1 SLC20A1 SLC25A46 SLC25A6 SLC35A3 SLC37A4 SLC5A6 SMARCA1
SMPD1 SNRNP200 SNRNP70 SNRPA SNRPF SNRPG SPAG7 SPCS2P4 SREBF2 SRP14 SRP19 SRP9P1 SRSF11 SRSF2 SRSF3 SRSF9 SSR2 SSR4 SSRP1 STIP1 STMN1 SUGP2 SUMO3 SYNGR2 TADA3
TAX1BP3 TLE5 TM7SF2 TMBIM6 TMED7 TMEM109 TMEM123 TMSB10 TMSB15B TNFAIP6 TOP1P2 TPI1 TPSAB1 TPSB2 TRIM2 TSPAN8 TUBA1A TUBA1B TUBA4A TUBB2A TUBB2B TUBB3 U2AF1 UBA1 UBE2I
UBE4A UCHL1 UCP2 USP22 USP33 USP9X VCL VCP VEGFA VIM VPS72 WDR18 XBP1 XPO6 XRCC5 XRCC6 YARS1 YIF1A YWHAH YWHAQ ZBED1 ZPR1 ZWINT

Down-regulated or lower (227):
LOC731049, ATP5F1C, PLEC, RPL12, HMGN2, TRIM44, RPS21, SPTLC1, HLA-A, MADD, PTTG1, UBC, RPL38, BOP1, LAPTM4B, NRDC, RPS23, CD63, IGFBP2, HSP90AB1, MTDH, RPS4X, CKS2, VDAC1, PCDHGA9,
S100A11, ARHGDIA, RPS27, MCM7, TIMP1, TCF12, LARP1, CCT7, RPL28, PFN1, RAD23B, RACK1, RPS16, COX4I1, LOC100130308, RARS1, MCM5, PABPC1, SLC25A1, CSTF3, ACTB, SCARB1, RIDA, PLOD3, NASP,
LMNB1, MACROH2A1, GRINA, TNNT1, TPT1, LASP1, NDUFS7, MIF-AS1, NHP2, PSMB7, ATP5PO, NELFB, NPM1, HLA-B, RPS12, RPL30, PDGFRB, EIF3M, VDAC3, COX6A1, RPSAP61, COX5B, RPS2, ARHGAP1, TCP1,
ATP6V0B, RPL8, ATP5F1A, CPSF1, DGKZ, PFKP, IMPDH2, RPS11, ANXA6, PUF60, RPS18, EIF3D, ID3, ARFGAP2, PTDSS1, CS, YBX1, COX7C, G3BP1, KRT10, LMO2, RPL13A, RPL36AL, HSPA1B, COX6B1,
RPL14, UQCRB, SEC61B, PLP2, RPS9, ANXA2P3, DNAJC25, CYCS, HINT1, RCN1, SIGMAR1, ID1, ETF1, UQCRQ, CKAP5, MYH9, TMSB4X, RPL24, C5orf15, EBNA1BP2, UROD, EIF5, RHOB, EEF2, DIAPH1,
PPIH, CDC20, EIF3CL, COX7B, CAT, ALDOA, RPS10, CANX, EIF3H, HSPD1, IFITM3, TMED9, RPL3, STOM, TUBB4B, MT1E, SLC25A3, AKR1C3, CSNK1A1, LOC100133842, HSF1, RPS15, DDB2, PCOLCE, CAPRIN1,
TTC1, SREBF1, TXN, LOC100133951, NDUFA2, LGALS1, ANP32B, UQCRH, SNX3, RPS8, SYN1, ATP5PD, STEAP1, EIF3K, CCND1, LY6E, PDHX, CCT3, DNAJA1, DHCR24, RPS17, EIF3E, POLE3, VDAC1P1, MDK,
RAD21, TCEA1, ATP5ME, HAX1, MAZ, NDUFS3, CSNK2B, EIF4EBP1, TMEM59, CYC1, COX6C, FASN, BBLN, SLC25A5, PYCR1, LMNB2, RPS14, ESD, NBL1, GAS1, DAPK1, BICD2, PSMC3, HSPB1, IARS1,
ATP5MC3, MRPL23, RPL34, SSNA1, RPL18AP3, PTMS, CAPZB, NUP188, TSPO, SET, COX7A2, GPAA1, SLC7A5, CAPNS1, TRAP1, PPID, TUBB, FBL, SLC4A2, CLU, PHB2, CAP1, GGCT, EEF1D, SPARC,
RPL27, YWHAZ
